Organism: Homo sapiens
Source: Harmonizome dataset LINCS L1000 CMAP Signatures of Differentially Expressed Genes for Small Molecules
Set type: small molecule perturbation
Association: gene-small molecule associations by differential expression of gene following small molecule perturbation
Measurement: gene expression by L1000 assay

Increased expression (45):
- 1060P11.3
- ACLY (ATP citrate lyase)
- ADIRF (adipogenesis regulatory factor)
- AGT (angiotensinogen)
- ANK2 (ankyrin 2)
- ARG2 (arginase 2)
- ASRGL1 (asparaginase and isoaspartyl peptidase 1)
- C2CD2 (C2 calcium dependent domain containing 2)
- CALB1 (calbindin 1)
- CD40 (CD40 molecule)
- CHN2 (chimerin 2)
- COX7A1 (cytochrome c oxidase subunit 7A1)
- CRYAB (crystallin alpha B)
- CSGALNACT1 (chondroitin sulfate N-acetylgalactosaminyltransferase 1)
- CST1 (cystatin SN)
- CXCL14 (C-X-C motif chemokine ligand 14)
- DDX3Y (DEAD-box helicase 3 Y-linked)
- EIF1AY (eukaryotic translation initiation factor 1A Y-linked)
- FOS (Fos proto-oncogene, AP-1 transcription factor subunit)
- GATM (glycine amidinotransferase)
- GLIPR1 (GLI pathogenesis related 1)
- ID1 (inhibitor of DNA binding 1)
- IGFBP5 (insulin like growth factor binding protein 5)
- KCNJ16 (potassium inwardly rectifying channel subfamily J member 16)
- KDM5D (lysine demethylase 5D)
- LGALS3BP (galectin 3 binding protein)
- LTB (lymphotoxin beta)
- LUC7L3 (LUC7 like 3 pre-mRNA splicing factor)
- MDK (midkine)
- MME (membrane metalloendopeptidase)
- NEFH (neurofilament heavy chain)
- NEFL (neurofilament light chain)
- NEFM (neurofilament medium chain)
- NTS (neurotensin)
- PLCB1 (phospholipase C beta 1)
- RPS4Y1 (ribosomal protein S4 Y-linked 1)
- SEL1L3 (SEL1L family member 3)
- SH3YL1 (SH3 and SYLF domain containing 1)
- SNAP25 (synaptosome associated protein 25)
- SPOCK2 (SPARC (osteonectin), cwcv and kazal like domains proteoglycan 2)
- SST (somatostatin)
- SULT1C2 (sulfotransferase family 1C member 2)
- TCN1 (transcobalamin 1)
- UCHL1 (ubiquitin C-terminal hydrolase L1)
- UCP2 (uncoupling protein 2)

Decreased expression (24):
- AQP9 (aquaporin 9)
- CALR (calreticulin)
- CASP2 (caspase 2)
- CCL8 (C-C motif chemokine ligand 8)
- COL4A5 (collagen type IV alpha 5 chain)
- COL5A1 (collagen type V alpha 1 chain)
- CSTA (cystatin A)
- ECM1 (extracellular matrix protein 1)
- EREG (epiregulin)
- H1-0 (H1.0 linker histone)
- HPGD (15-hydroxyprostaglandin dehydrogenase)
- MAGEA3 (MAGE family member A3)
- MRPS2 (mitochondrial ribosomal protein S2)
- S100A12 (S100 calcium binding protein A12)
- SMC1A (structural maintenance of chromosomes 1A)
- SNAI2 (snail family transcriptional repressor 2)
- TDO2 (tryptophan 2,3-dioxygenase)
- TFAP2A (transcription factor AP-2 alpha)
- TFAP2C (transcription factor AP-2 gamma)
- THBS1 (thrombospondin 1)
- THBS2 (thrombospondin 2)
- TUBB4B (tubulin beta 4B class IVb)
- VCAN (versican)
- XIST (X inactive specific transcript)

Set: BRD-K63923597_barasertib_SKBR3_3_h_3.33_um
